Alpelisib_SNU-423
Homo sapiens, Harmonizome dataset Tahoe Therapeutics Tahoe 100M Perturbation Atlas

Alpelisib perturbation in SNU-423 cell line (Tahoe Therapeutics)

Set type: drug perturbation
Association: gene-drug perturbation associations by differential expression of gene following drug perturbation
Measurement: gene expression by RNA-seq

Increased expression (100):
- FN1 (fibronectin 1)
- DCBLD2 (discoidin, CUB and LCCL domain containing 2)
- HDAC9 (histone deacetylase 9)
- HSP90AB1 (heat shock protein 90 alpha family class B member 1)
- SOD2 (superoxide dismutase 2)
- CD44 (CD44 molecule (IN blood group))
- MYH9 (myosin heavy chain 9)
- EXT1 (exostosin glycosyltransferase 1)
- VCL (vinculin)
- SFTPA2 (surfactant protein A2)
- GLIS3 (GLIS family zinc finger 3)
- IQCJ-SCHIP1 (IQCJ-SCHIP1 readthrough)
- HIVEP2 (HIVEP zinc finger 2)
- SMAD3 (SMAD family member 3)
- APLP2 (amyloid beta precursor like protein 2)
- ANXA2 (annexin A2)
- ZSWIM6 (zinc finger SWIM-type containing 6)
- LDHA (lactate dehydrogenase A)
- COL6A3 (collagen type VI alpha 3 chain)
- GAPDH (glyceraldehyde-3-phosphate dehydrogenase)
- EEF1A1 (eukaryotic translation elongation factor 1 alpha 1)
- PLOD2 (procollagen-lysine,2-oxoglutarate 5-dioxygenase 2)
- VCAN (versican)
- ATXN1 (ataxin 1)
- TNS3 (tensin 3)
- IGFN1 (immunoglobulin like and fibronectin type III domain containing 1)
- VMP1 (vacuole membrane protein 1)
- ASPH (aspartate beta-hydroxylase)
- ITGA2 (integrin subunit alpha 2)
- ETS1 (ETS proto-oncogene 1, transcription factor)
- ABL2 (ABL proto-oncogene 2, non-receptor tyrosine kinase)
- FNDC3B (fibronectin type III domain containing 3B)
- ICAM1 (intercellular adhesion molecule 1)
- ITGA3 (integrin subunit alpha 3)
- SQSTM1 (sequestosome 1)
- AHNAK (AHNAK nucleoprotein)
- HNRNPA2B1 (heterogeneous nuclear ribonucleoprotein A2/B1)
- LAMC1 (laminin subunit gamma 1)
- EDIL3 (EGF like and discoidin domains 3)
- RIGI (RNA sensor RIG-I)
- ZBTB38 (zinc finger and BTB domain containing 38)
- SPARC (secreted protein acidic and cysteine rich)
- STAT1 (signal transducer and activator of transcription 1)
- HMGA2 (high mobility group AT-hook 2)
- HSP90AA1 (heat shock protein 90 alpha family class A member 1)
- PCBP2 (poly(rC) binding protein 2)
- SVIL (supervillin)
- KYNU (kynureninase)
- BICC1 (BicC family RNA binding protein 1)
- RNF213 (ring finger protein 213)
- HUWE1 (HECT, UBA and WWE domain containing E3 ubiquitin protein ligase 1)
- DUSP10 (dual specificity phosphatase 10)
- IMMP2L (inner mitochondrial membrane peptidase subunit 2)
- LPP (LIM domain containing preferred translocation partner in lipoma)
- TENT5A (terminal nucleotidyltransferase 5A)
- ITGB1 (integrin subunit beta 1)
- EEF2 (eukaryotic translation elongation factor 2)
- AKAP13 (A-kinase anchoring protein 13)
- MACF1 (microtubule actin crosslinking factor 1)
- SPTBN1 (spectrin beta, non-erythrocytic 1)
- PARP14 (poly(ADP-ribose) polymerase family member 14)
- USP9X (ubiquitin specific peptidase 9 X-linked)
- INTS6 (integrator complex subunit 6)
- PPFIBP1 (PPFIB scaffold protein 1)
- RND3 (Rho family GTPase 3)
- MSN (moesin)
- CANX (calnexin)
- MBNL1 (muscleblind like splicing regulator 1)
- TNIP1 (TNFAIP3 interacting protein 1)
- APP (amyloid beta precursor protein)
- RAB7A (RAB7A, member RAS oncogene family)
- FLNA (filamin A)
- EEF1G (eukaryotic translation elongation factor 1 gamma)
- TRIO (trio Rho guanine nucleotide exchange factor)
- TRIP12 (thyroid hormone receptor interactor 12)
- CRIM1 (cysteine rich transmembrane BMP regulator 1)
- GFPT2 (glutamine--fructose-6-phosphate transaminase 2)
- TXNIP (thioredoxin interacting protein)
- WWTR1 (WW domain containing transcription regulator 1)
- GOLGB1 (golgin B1)
- SEPTIN9 (septin 9)
- AHR (aryl hydrocarbon receptor)
- NR3C1 (nuclear receptor subfamily 3 group C member 1)
- COL1A2 (collagen type I alpha 2 chain)
- NABP1 (nucleic acid binding protein 1)
- IL1RAPL1 (interleukin 1 receptor accessory protein like 1)
- EIF2AK2 (eukaryotic translation initiation factor 2 alpha kinase 2)
- NEDD4L (NEDD4 like E3 ubiquitin protein ligase)
- THBS1 (thrombospondin 1)
- ANKRD1 (ankyrin repeat domain 1)
- IFIT1 (interferon induced protein with tetratricopeptide repeats 1)
- STC1 (stanniocalcin 1)
- IQGAP1 (IQ motif containing GTPase activating protein 1)
- PHLDA1 (pleckstrin homology like domain family A member 1)
- TLE4 (TLE family member 4, transcriptional corepressor)
- JMJD1C (jumonji domain containing 1C)
- PPARD (peroxisome proliferator activated receptor delta)
- PALM2AKAP2 (PALM2 and AKAP2 fusion)
- EIF4G2 (eukaryotic translation initiation factor 4 gamma 2)
- MED13L (mediator complex subunit 13L)

Decreased expression (100):
- VIM (vimentin)
- IGFBP3 (insulin like growth factor binding protein 3)
- TPT1 (tumor protein, translationally-controlled 1)
- IER3 (immediate early response 3)
- HLA-B (major histocompatibility complex, class I, B)
- TMSB10 (thymosin beta 10)
- NDRG1 (N-myc downstream regulated 1)
- PLIN2 (perilipin 2)
- RPL9 (ribosomal protein L9)
- RPL37A (ribosomal protein L37a)
- CADM1 (cell adhesion molecule 1)
- HSPA5 (heat shock protein family A (Hsp70) member 5)
- UGCG (UDP-glucose ceramide glucosyltransferase)
- MT2A (metallothionein 2A)
- EIF1 (eukaryotic translation initiation factor 1)
- FTL (ferritin light chain)
- PTMA (prothymosin alpha)
- NAMPT (nicotinamide phosphoribosyltransferase)
- HSP90B1 (heat shock protein 90 beta family member 1)
- ZMYND8 (zinc finger MYND-type containing 8)
- RPL35A (ribosomal protein L35a)
- WSB1 (WD repeat and SOCS box containing 1)
- RPS3 (ribosomal protein S3)
- RPS23 (ribosomal protein S23)
- RPLP2 (ribosomal protein lateral stalk subunit P2)
- RPS24 (ribosomal protein S24)
- RPS6 (ribosomal protein S6)
- RPL36 (ribosomal protein L36)
- SDK1 (sidekick cell adhesion molecule 1)
- RPL36A (ribosomal protein L36a)
- MXI1 (MAX interactor 1, dimerization protein)
- ARFGAP3 (ARF GTPase activating protein 3)
- NPEPPS (aminopeptidase puromycin sensitive)
- RPS13 (ribosomal protein S13)
- ACTG1 (actin gamma 1)
- PAPPA (pappalysin 1)
- RPL31 (ribosomal protein L31)
- RPS21 (ribosomal protein S21)
- AFF3 (ALF transcription elongation factor 3)
- RPL26 (ribosomal protein L26)
- ADM (adrenomedullin)
- RPS27A (ribosomal protein S27a)
- BNIP3 (BCL2 interacting protein 3)
- RPS29 (ribosomal protein S29)
- P4HA2 (prolyl 4-hydroxylase subunit alpha 2)
- ABI3BP (ABI family member 3 binding protein)
- RPS8 (ribosomal protein S8)
- AKT3 (AKT serine/threonine kinase 3)
- BTG1 (BTG anti-proliferation factor 1)
- ATP13A3 (ATPase 13A3)
- UBE2E2 (ubiquitin conjugating enzyme E2 E2)
- GNAS (GNAS complex locus)
- KDM3A (lysine demethylase 3A)
- ENO2 (enolase 2)
- RPL12 (ribosomal protein L12)
- RPS10 (ribosomal protein S10)
- RPS12 (ribosomal protein S12)
- PTP4A2 (protein tyrosine phosphatase 4A2)
- MMP12 (matrix metallopeptidase 12)
- ACSL4 (acyl-CoA synthetase long chain family member 4)
- GOLGA4 (golgin A4)
- KMT2C (lysine methyltransferase 2C)
- RPS25 (ribosomal protein S25)
- KDM5B (lysine demethylase 5B)
- HILPDA (hypoxia inducible lipid droplet associated)
- LCORL (ligand dependent nuclear receptor corepressor like)
- FAM162A (family with sequence similarity 162 member A)
- ENO1 (enolase 1)
- RPL38 (ribosomal protein L38)
- VDAC1 (voltage dependent anion channel 1)
- CD109 (CD109 molecule)
- RAI14 (retinoic acid induced 14)
- UQCRB (ubiquinol-cytochrome c reductase binding protein)
- KCNMA1 (potassium calcium-activated channel subfamily M alpha 1)
- ESYT2 (extended synaptotagmin 2)
- IFITM3 (interferon induced transmembrane protein 3)
- S100A9 (S100 calcium binding protein A9)
- CD63 (CD63 molecule)
- SCD (stearoyl-CoA desaturase)
- ERGIC1 (endoplasmic reticulum-golgi intermediate compartment 1)
- DLG1 (discs large MAGUK scaffold protein 1)
- SLC22A4 (solute carrier family 22 member 4)
- ZCCHC7 (zinc finger CCHC-type containing 7)
- MAP4K5 (mitogen-activated protein kinase kinase kinase kinase 5)
- ZNF292 (zinc finger protein 292)
- RPL13A (ribosomal protein L13a)
- CTSD (cathepsin D)
- RPL27 (ribosomal protein L27)
- TPM4 (tropomyosin 4)
- GARS1 (glycyl-tRNA synthetase 1)
- HSPA9 (heat shock protein family A (Hsp70) member 9)
- KPNB1 (karyopherin subunit beta 1)
- SORBS2 (sorbin and SH3 domain containing 2)
- PPFIA1 (PPFI scaffold protein A1)
- RPL37 (ribosomal protein L37)
- RPS27 (ribosomal protein S27)
- CDC27 (cell division cycle 27)
- RAB6A (RAB6A, member RAS oncogene family)
- RPL7A (ribosomal protein L7a)
- ITSN2 (intersectin 2)
